Organism: Homo sapiens
Source: Harmonizome dataset Tahoe Therapeutics Tahoe 100M Perturbation Atlas
Set type: drug perturbation
Association: gene-drug perturbation associations by differential expression of gene following drug perturbation
Measurement: gene expression by RNA-seq

Increased expression (100):
GAPDH, LDHA, LMO7, CD55, HSPA8, RPS6, MYO1E, HSP90AB1, GPRC5A, ITGA2, HSP90AA1, EZR, FAT1, KRT18, ITPRID2, RACK1, RPL4, PGK1, ERO1A, POTEF, LOC112694756, RPS12, KLF5, EIF4A2, ENO1,
TPT1, ACTG1, OXSR1, RIMKLB, PKM, EIF4G2, EIF2AK2, HSPD1, DSG2, ASPH, SLC12A2, DST, NPM1, PABPC1, KTN1, DSPP, KRT8, SLTM, CANX, BRD2, EEF1A1, RPS8, LOC105378220, RPS3, TNFRSF21,
TMBIM6, HNRNPA2B1, NAB1, ESYT2, PLOD2, KCNK1, EEF1G, UBC, SPTBN1, CXCL8, RPL34, TJP1, PPP1R15A, ALCAM, RPL14, SQSTM1, FRMD5, HIVEP2, HLA-B, DNAJA1, ATP2B1, MYH9, MUC13, ARIH1, ARRDC3,
LGR5, TNFAIP8, CEACAM5, AHNAK, PLK2, EIF4G1, LOC102724023, APOL1, ADAR, SLK, HNRNPU, TMSB10, TPI1, BHLHE40, PDZD8, NDRG1, OAS3, PTGES3, SRRM2, RPL37, RPS17, DSC3, EXT1, RPS2, SLC38A2

Decreased expression (100):
- MDM2 (MDM2 proto-oncogene)
- GMDS (GDP-mannose 4,6-dehydratase)
- THSD4 (thrombospondin type 1 domain containing 4)
- MON2 (MON2 regulator of endosome-to-Golgi trafficking)
- PDE4D (phosphodiesterase 4D)
- PLAC8 (placenta associated 8)
- VCL (vinculin)
- EPS8 (EGFR pathway substrate 8, signaling adaptor)
- FGD4 (FYVE, RhoGEF and PH domain containing 4)
- GFPT1 (glutamine--fructose-6-phosphate transaminase 1)
- COG5 (component of oligomeric golgi complex 5)
- FOXO1 (forkhead box O1)
- ZFAND3 (zinc finger AN1-type containing 3)
- SMCHD1 (structural maintenance of chromosomes flexible hinge domain containing 1)
- ZCCHC7 (zinc finger CCHC-type containing 7)
- GOLGA4 (golgin A4)
- RAD51B (RAD51 paralog B)
- RBM25 (RNA binding motif protein 25)
- IL1RAPL1 (interleukin 1 receptor accessory protein like 1)
- ETNK1 (ethanolamine kinase 1)
- MTHFD1L (methylenetetrahydrofolate dehydrogenase (NADP+ dependent) 1 like)
- PTEN (phosphatase and tensin homolog)
- RABGEF1 (RAB guanine nucleotide exchange factor 1)
- SMC4 (structural maintenance of chromosomes 4)
- MCU (mitochondrial calcium uniporter)
- GDF15 (growth differentiation factor 15)
- SETD5 (SET domain containing 5)
- IARS1 (isoleucyl-tRNA synthetase 1)
- TNFRSF10B (TNF receptor superfamily member 10b)
- ANO1 (anoctamin 1)
- RBPJ (recombination signal binding protein for immunoglobulin kappa J region)
- GARS1 (glycyl-tRNA synthetase 1)
- RFX3 (regulatory factor X3)
- ANKRD11 (ankyrin repeat domain 11)
- ASCC3 (activating signal cointegrator 1 complex subunit 3)
- ASNS (asparagine synthetase (glutamine-hydrolyzing))
- AOPEP (aminopeptidase O (putative))
- CNOT2 (CCR4-NOT transcription complex subunit 2)
- ZMYM2 (zinc finger MYM-type containing 2)
- BACE2 (beta-secretase 2)
- PTPRK (protein tyrosine phosphatase receptor type K)
- FBXW7 (F-box and WD repeat domain containing 7)
- ZNF207 (zinc finger protein 207)
- ANKRD17 (ankyrin repeat domain 17)
- KLF3 (KLF transcription factor 3)
- DENND1A (DENN domain containing 1A)
- TAS2R14 (taste 2 receptor member 14)
- FBXO34 (F-box protein 34)
- CDK13 (cyclin dependent kinase 13)
- ARHGAP29 (Rho GTPase activating protein 29)
- COG6 (component of oligomeric golgi complex 6)
- HNRNPH1 (heterogeneous nuclear ribonucleoprotein H1)
- DDX60L (DExD/H-box 60 like)
- PAN3 (poly(A) specific ribonuclease subunit PAN3)
- METTL15 (methyltransferase 15, mitochondrial 12S rRNA N4-cytidine)
- WARS1 (tryptophanyl-tRNA synthetase 1)
- APBB2 (amyloid beta precursor protein binding family B member 2)
- TAF1D (TATA-box binding protein associated factor, RNA polymerase I subunit D)
- ACTN4 (actinin alpha 4)
- AKAP9 (A-kinase anchoring protein 9)
- AP3B1 (adaptor related protein complex 3 subunit beta 1)
- SBF2 (SET binding factor 2)
- MX1 (MX dynamin like GTPase 1)
- OSBPL3 (oxysterol binding protein like 3)
- POLR2A (RNA polymerase II subunit A)
- CLASP2 (cytoplasmic linker associated protein 2)
- TTC3 (tetratricopeptide repeat domain 3)
- FUT8 (fucosyltransferase 8)
- TRIM2 (tripartite motif containing 2)
- PIBF1 (progesterone immunomodulatory binding factor 1)
- MSI2 (musashi RNA binding protein 2)
- HMGA1 (high mobility group AT-hook 1)
- TBL1XR1 (TBL1X/Y related 1)
- PPARG (peroxisome proliferator activated receptor gamma)
- P3H2 (prolyl 3-hydroxylase 2)
- SEC31A (SEC31 homolog A, COPII component)
- RAP1B (RAP1B, member of RAS oncogene family)
- STK17A (serine/threonine kinase 17a)
- CDK19 (cyclin dependent kinase 19)
- KLF12 (KLF transcription factor 12)
- SREK1 (splicing regulatory glutamic acid and lysine rich protein 1)
- ZNF609 (zinc finger protein 609)
- PTPN13 (protein tyrosine phosphatase non-receptor type 13)
- SRP54 (signal recognition particle 54)
- PKP2 (plakophilin 2)
- PIAS1 (protein inhibitor of activated STAT 1)
- REV3L (REV3 like, DNA directed polymerase zeta catalytic subunit)
- NF1 (neurofibromin 1)
- CEP95 (centrosomal protein 95)
- SFPQ (splicing factor proline and glutamine rich)
- ICA1 (islet cell autoantigen 1)
- BTBD9 (BTB domain containing 9)
- PTPN4 (protein tyrosine phosphatase non-receptor type 4)
- TMEM165 (transmembrane protein 165)
- SLC35A3 (solute carrier family 35 member A3)
- CSTF3 (cleavage stimulation factor subunit 3)
- SCFD1 (sec1 family domain containing 1)
- AUH (AU RNA binding methylglutaconyl-CoA hydratase)
- DIAPH3 (diaphanous related formin 3)
- ANKHD1 (ankyrin repeat and KH domain containing 1)

Set: AZD-7648_LoVo
AZD-7648 perturbation in LoVo cell line (Tahoe Therapeutics)
